Gene list: CPC001 HCC515 24H-geldanamycin-10.0
Species: Homo sapiens
Database: Enrichr library LINCS L1000 Chem Pert
Set type: genes differentially expressed after treatment with a drug or compound
Resource: https://clue.io/

Up-regulated or higher (94):
AKR7A2, ARHGEF3, ASPN, ATP5MG, AURKA, BAG3, BAZ2A, BSPRY, C11orf71, CAMK2B, CASQ2, CCDC25, CD4, CD40, CD80, CDC14B, CENPQ, CFH, CHCHD7, CNDP2, COPS7B, COPS8, CRISP1, CRTAP, CSNK2A1,
CUL5, CYP2R1, DACT1, DDR2, DEFB1, DICER1, DPM2, DTL, DTNA, EI24, EIF1AX, ENPP1, ETV2, EVI2B, FAM107A, FBXO24, GAPDH, GGCX, GNG5, GPER1, GRWD1, HADH, HADHA, HAVCR1, HLA-DRA,
HSPH1, IGFBP1, IGHM, IL16, INF2, ING1, ITGA8, KARS1, KLHL26, LINC03124, MAP2K5, MAP3K7, MNAT1, MOG, MYO1F, NFATC4, NPM3, NPRL3, NREP, OGFOD3, OR10J1, P2RY13, PHGDH, POLD4, PRCP,
PTK2B, RITA1, RPA2, SCYL3, SHTN1, STIMATE, TAOK2, TBC1D1, TBC1D9B, TBX10, TCF12, TGFBR2, TJAP1, TM4SF1, TMEM230, USP6NL, ZNF586, ZNF821, ZNF83

Down-regulated or lower (183):
ABCA5, ABCA6, ABCC3, ABHD2, ABHD5, ACSBG1, ADGRA2, ADGRE3, ADH5, AEBP1, AKTIP, ALAD, ALDH6A1, ALOX12, ALOX12B, AMACR, AMBRA1, AMD1, AMH, ANKRD13C-DT, ANO10, AP1M2, AP3S2, APOA1, APOC4,
APOE, APP, ARAP3, ARHGAP15, ARHGAP26, ARHGAP35, ARL1, ARL4D, ARMC9, ARPC2, ASGR2, ASNS, ASTN1, ATF4, ATOX1, ATP2C1, ATP6V0A1, ATP6V0C, ATP6V1D, ATP8B4, ATRAID, BAD, BCL6, BHLHE40, BRAP,
BRCA2, BTN2A2, C7, CA4, CACNG4, CACTIN, CALD1, CARMIL1, CCDC40, CD36, CD3E, CDC42EP3, CDCP1, CDV3, CEP85, CHD7, CHRNA4, CIAO3, CIZ1, CLDN18, CLTC, CNOT4, COMT, CPNE6, CPOX,
CREB1, CREBL2, CSPG4, CYP3A43, CYP51A1, DAG1, DCAKD, DEGS1, DHX9, DICER1, DNAJC4, DOC2B, DPAGT1, DPYSL4, EED, EIF4EBP1, EPS8L2, ESYT1, ETAA1, F11R, FAM149A, FAM50A, FGFR1, FOLH1, FUT2,
FYN, GABRG2, GAD2, GFRA3, GINS3, GIP, GPR22, GPX7, GRN, GTF2E2, GUCY1A2, H2AC4, H2AC6, HAL, HCN2, HDAC6, HEBP1, HEMK1, HES1, HLF, HLTF, HNF4A, HNRNPM, HOMER2, HPCA,
IKBKE, IL1B, JMJD6, KDELR2, KHDC4, KIF14, LDHC, LHX2, MEST, N4BP2L2-IT2, NALF2, NR1H2, NR2E3, NR4A3, NT5DC2, NUBP2, NUDT7, OCEL1, OGFRL1, OR1D2, PLEKHH3, PLXNA1, POLR1HASP, PPP2R5D, PROS1,
PSMG1, PTMA, PVR, PXN, PYY, RAB27A, RAB31, RFX5, RNF128, RUVBL1, SACK1E, SH3BP5, SIKE1, SMNDC1, SSTR3, TGFBR2, TNFRSF25, TRAM2, UTP25, WIPF2, XBP1, ZNF839, ZNF84, ZNF93, ZNHIT1,
ZNRF4, ZP2, ZPBP, ZRSR2, ZSCAN12, ZSCAN16, ZYX, ZZEF1
